ACSL1
Homo sapiens, Harmonizome dataset LINCS L1000 CMAP CRISPR Knockout Consensus Signatures

acyl-CoA synthetase long-chain family member 1. The protein encoded by this gene is an isozyme of the long-chain fatty-acid-coenzyme A ligase family. Although differing in substrate specificity, subcellular localization, and tissue distribution, all isozymes of this family convert free long-chain fatty acids into fatty acyl-CoA esters, and thereby play a key role in lipid biosynthesis and fatty acid degradation. Several transcript variants encoding different isoforms have been found for this gene. [provided by RefSeq, Nov 2013] (NCBI Entrez Gene Database, 2180)

Link: https://ncbi.nlm.nih.gov/gene/2180
Set type: gene perturbation
Association: gene-gene associations by differential expression of gene A following perturbation of gene B
Measurement: gene expression by L1000 assay

Increased expression (249):
SPRED2, AKAP8, SLC38A1, POSTN, SGK1, KRT18, AZGP1, PEG10, MAGEA3, FABP4, NUDT9, SPARCL1, COL11A1, ANXA4, GADD45A, CADM1, H1-2, MIR22HG, KLF9, TNNT1, HS2ST1, FADS3, CA2, RGS5, FHL1,
BRD4, ASPN, MT1M, PMM2, POLR2D, MFAP5, HSPA1A, APOD, MMP1, SHC1, GNG11, MGP, PLAAT3, ISYNA1, ADAMDEC1, FILIP1L, SCGB2A1, GPRC5B, PKP2, EGR1, PPP1R16B, ALDH1A1, LGALS2, COL15A1, GPC3,
RARRES2, THBS2, OFD1, TMEM135, KCNJ8, MEIS2, ADGRL4, PLVAP, RGS16, ARG2, H2AC8, ADIRF, TNFRSF25, ASAP2, MAP3K7CL, CXCL13, UVRAG, DEPTOR, CLEC10A, PDE10A, NUAK1, PCK1, TRIB3, PLA2G2A, TMSB15A,
C3, NIT1, RGCC, ANKRD12, PDE2A, DPT, CPE, PTGER4, RFTN1, EFNA1, RAP1GAP2, HCRT, FTH1, FZD5, ASPH, TMT1A, MSMB, TRIM13, MT1E, CXCL9, HTATIP2, CDKN1A, MAGEA12, ARMCX1, WTAP,
RNF115, ST6GAL1, FOXG1, SLC3A1, PPFIA1, CLEC3B, ACTG2, ZNF423, EFHD1, PALLD, ADIPOQ, SMPDL3A, GPNMB, PROM1, SIRPA, CCNB1IP1, H2AC25, GDF15, XCL1, SOD2, ESM1, MMP2, MT1G, PI4KA, ABAT,
TMEM70, ZNF395, COG7, RGS13, ZNF195, KRT19, ORC1, SLCO4A1, SERPINB8, MCM2, CCL19, EPCAM, LRPPRC, CREM, HIC2, SEPHS2, AKAP9, ZNF165, ANGPT2, UBE2Q1, CD40, CALD1, MT1F, RADX, AMDHD2,
CCL20, TMEM126B, SERPINF1, IL6, PIK3CA, ARFGEF2, HOXB2, TRAF4, APOB, MYC, NEU1, VPS51, CIDEC, TCTA, SNAP23, BCAR3, PDHX, CCNE1, USP13, SLC20A1, CLN3, ENPEP, CTNND1, DEF8, GNMT,
ARHGAP29, IL1R2, TTN, RCAN2, SNX13, POLR3E, LIMA1, GRB7, FRZB, FGF14, CKM, HSPH1, ZCCHC14, MYL2, TAGLN, FLT1, TENT4A, OSBPL10, GEM, NAA16, PNN, MTERF3, MUC2, PROCR, EIF2AK3,
KLHL24, USP36, HSPA4, EFHC1, PEG3, RTN2, MSH2, TGIF2, ZNF706, KLF11, PHYH, C14orf132, TIMP3, RBM47, WASL, SLC2A10, GPX3, MOB4, RABGGTB, ADAM9, CDH13, OSER1, DDIT3, ROCK2, CA4,
PTGIS, AGT, UCP2, VCAM1, SLC26A3, FASN, TM4SF5, SCUBE2, HDAC9, TGM2, UCKL1, THBS3, FABP6, CHIC2, PLAAT1, SULT1A1, SHB, TRMT1, RARA, PTP4A3, FOXO1, EPS8, ATP6V1C1, LGALS4

Decreased expression (250):
SSBP2, RRAGA, XPO7, TCN1, MBOAT7, SERPINB4, COPS7A, SLC25A37, OPHN1, LGALS13, SERPINB5, SORD, SELL, OAS2, S100A7, TXLNA, TYRP1, KRT1, PI3, SEMA4D, LY6D, DDX11, SLCO1B3, LAPTM5, IKBKE,
SERPINB3, TUBB2A, MSN, ENO2, TMEM45A, IFIT3, SCD5, PTGES, FCGR3B, SRC, WNT5A, UBE2E1, OAS3, S100A2, BHLHE41, PDZK1IP1, DEFB1, CEACAM5, AQP3, KRT6A, RCAN1, SCEL, HBB, FBP1, KLK10,
KRT13, LTBP1, OAS1, ATP6V1B2, HAL, PDZD8, KLK6, HMGCS1, FUT8, EPHX3, SPINK5, S100A12, IFITM1, ALCAM, EIF5A, TRIM16, GATM, IFI44L, SMARCA2, COLEC12, SPRR3, ANXA6, NRIP3, MX1, CEACAM6,
ATP10B, DHCR24, RBBP4, TRIM29, LTA4H, DSC2, METRN, ZNF185, PPBP, FIS1, GUSBP3, CLC, ARG1, DSG3, MALL, PLBD1, ENO1, GLTP, AUTS2, FOCAD, PRKCA, SPRR1B, PGD, VCL, TCTN2,
SLC75A1, LCN2, TADA2A, TCIM, TYROBP, TACSTD2, GPI, CIT, SERPINE2, ARHGDIB, ALOX5AP, ALAD, KLK11, IFITM2, SFTPA2, ITGB2, PITX3, CKAP4, RNASE3, DAPK1, SRPX2, NEBL, LORICRIN, CPS1, KRT2,
CDH3, CLTB, IL2RG, ATP2B4, LY86, TENT5C, IFIT5, IFI27, TSPAN5, MOXD1, SET, NTS, IFIT1, ZBTB20, MMP7, HOPX, SASH3, PHACTR4, TACC1, CCNF, ACTB, IFI6, TMEM63A, GOLPH3L, CEL,
PADI2, CNP, CTSG, TSPAN8, ALOX5, EFNB2, GAS1, HDAC6, NUCKS1, CALML3, ALDH5A1, AHNAK2, SAR1A, AKR1B10, PEBP1, MARCKSL1, RETREG3, CSTA, TUBB2B, GBE1, RHOBTB3, RANBP6, CFI, ENDOD1, EIF3I,
BRD3, PDLIM2, PTPRD, MAL, ZNF264, PMEL, TREM1, GRIA2, KRT6B, PLEKHA5, CYP1A2, BAG1, TMCC2, KAZN, EDF1, ECM1, NSF, DEFB4A, ATP1A1, KRT10, SLC39A2, RSAD2, S100A9, PMEPA1, PTCH1,
PCDH9, ID4, RAB25, PRG2, ARHGAP19, SFN, CELF2, KAT7, WDTC1, TPI1, CAPNS1, FLRT3, LGALS3BP, IRX5, ATP5PD, ZIC1, NR1D2, FBLN2, ANP32E, PLIN3, CPA3, ECPAS, NKX3-1, IGLL1, KLK13,
BTN3A2, SERPINB9, HPGD, CRYBG1, CLTA, AOPEP, MANSC1, VCP, ERAP2, MNDA, IFI30, LAD1, TUBB4B, CXCL5, GLDC, KIF1B, ATP8A1, GSTA4, PRKDC, PNMA2, APLP2, PEF1, PLGRKT, BMI1, RRM1
